Organism: Homo sapiens
Source: Harmonizome dataset NIBR DRUG-seq U2OS MoA Box Gene Expression Profiles
Set type: drug perturbation
Association: gene-drug perturbation associations by differential expression of gene following drug perturbation
Measurement: gene expression by RNA-seq

Increased expression (53):
- PPDPF (pancreatic progenitor cell differentiation and proliferation factor)
- SSR4 (signal sequence receptor subunit 4)
- RPL31 (ribosomal protein L31)
- P4HB (prolyl 4-hydroxylase subunit beta)
- MYDGF (myeloid derived growth factor)
- RPS18 (ribosomal protein S18)
- CALR (calreticulin)
- RHOG (ras homolog family member G)
- FAU (FAU ubiquitin like and ribosomal protein S30 fusion)
- RNF181 (ring finger protein 181)
- RPL28 (ribosomal protein L28)
- RABAC1 (Rab acceptor 1)
- PPIB (peptidylprolyl isomerase B)
- RPL18 (ribosomal protein L18)
- KLHDC7B (kelch domain containing 7B)
- PGP (phosphoglycolate phosphatase)
- RPS15 (ribosomal protein S15)
- EIF4EBP1 (eukaryotic translation initiation factor 4E binding protein 1)
- COMT (catechol-O-methyltransferase)
- S100A6 (S100 calcium binding protein A6)
- RPL10A (ribosomal protein L10a)
- GRINA (glutamate ionotropic receptor NMDA type subunit associated protein 1)
- PRAF2 (PRA1 domain family member 2)
- LARP6 (La ribonucleoprotein 6, translational regulator)
- TRIB3 (tribbles pseudokinase 3)
- BLVRB (biliverdin reductase B)
- HSPA5 (heat shock protein family A (Hsp70) member 5)
- RPS5 (ribosomal protein S5)
- SDF2L1 (stromal cell derived factor 2 like 1)
- SDC4 (syndecan 4)
- TMEM258 (transmembrane protein 258)
- MYL2 (myosin light chain 2)
- POLR2J (RNA polymerase II subunit J)
- RPS7 (ribosomal protein S7)
- PYCR1 (pyrroline-5-carboxylate reductase 1)
- COPZ1 (coat protein complex I subunit zeta 1)
- CST3 (cystatin C)
- RPL37A (ribosomal protein L37a)
- PRRX2 (paired related homeobox 2)
- SLC3A2 (solute carrier family 3 member 2)
- PIH1D2 (PIH1 domain containing 2)
- ATF4 (activating transcription factor 4)
- DDOST (dolichyl-diphosphooligosaccharide--protein glycosyltransferase non-catalytic subunit)
- RACK1 (receptor for activated C kinase 1)
- RPL15 (ribosomal protein L15)
- CEBPB (CCAAT enhancer binding protein beta)
- SLC1A5 (solute carrier family 1 member 5)
- CRELD2 (CRELD disulfide isomerase 2)
- RNF187 (ring finger protein 187)
- RPS27 (ribosomal protein S27)
- RPL18A (ribosomal protein L18a)
- PQBP1 (polyglutamine binding protein 1)
- MFGE8 (milk fat globule EGF and factor V/VIII domain containing)

Decreased expression (14):
- ID1 (inhibitor of DNA binding 1)
- JPT1 (Jupiter microtubule associated homolog 1)
- MYPOP (Myb related transcription factor, partner of profilin)
- PSMD2 (proteasome 26S subunit ubiquitin receptor, non-ATPase 2)
- TPM1 (tropomyosin 1)
- ID3 (inhibitor of DNA binding 3)
- TCHP (trichoplein keratin filament binding)
- TAGLN (transgelin)
- TUBA1B (tubulin alpha 1b)
- MCMBP (minichromosome maintenance complex binding protein)
- PCNT (pericentrin)
- PRDX1 (peroxiredoxin 1)
- CLPTM1L (CLPTM1 like)
- MAEA (macrophage erythroblast attacher, E3 ubiquitin ligase)

Gene set: BE-24-LQ28_10uM
Dose=10uM (Novartis)
